BRD-K72071403
Homo sapiens, Harmonizome dataset LINCS L1000 CMAP Chemical Perturbation Consensus Signatures

Set type: small molecule perturbation
Association: gene-small molecule associations by differential expression of gene following small molecule perturbation
Measurement: gene expression by L1000 assay

Increased expression (229):
IL33 MBTPS2 LRRC37A3 UBQLN4 PRR11 ZNF611 XRCC2 ALPK1 RNF125 DIP2A PTPRC POLR2J4 RAD21 ADAT1 PPP1R12B CFI PCMTD2 ZNF160 CTSC MOXD1 GTF2H3 POLR1B UBE2G1 HAUS2 DCPH1
PDPR DNMT1 GGTLC1 IFI16 ETV5 ARHGAP29 ZNF721 ATP8B1 ZNF665 NPIPB3 FYB1 CAV2 TCN2 PNISR DCSTAMP PRKAR1A ME1 ZNF12 GUSBP3 SLC25A5 NTNG1 KIRREL1 BNIP3L ITGA9 LPXN
BIRC3 ABCA1 DAPP1 CSAD MFSD11 ALDH9A1 DIS3 SDC3 C1RL KCNJ5 REST ZNF221 GPHN STX16 ZNF654 RYR3 TRIM38 LUC7L3 TRIM45 KIR2DL4 SNTB2 CYP1A2 FBXW12 CXADR SCD5
AMPD3 DCHS1 GNG12 MTCL2 CASP6 FGF5 UBXN4 FBXO38 CETP OSMR RPL23AP32 LGALS9 CLDND1 IL17RA RBM5 SS18 TMEM63A SCIN HGF TFPI2 FRMD4A GSTA3 ADORA3 ITGA2 SUN1
TRIM9 AP5M1 DOCK10 DDX5 SLCO2B1 ZNF44 ITGA4 ZNF224 FGF2 KTN1 DPY19L1 GTF2H2B SEMA3A NEU3 ZKSCAN8 FGF1 AFF4 VEZT ZNF652 HFE PODNL1 CD163 KLHDC2 MTARC2 GIMAP6
LAMB4 KCNA1 SRPX KHDC4 MID1 IFNA14 ANKRA2 TCF7 ETV1 TMEM120B ARGLU1 DLG5 CCDC102B IL18 KIAA0753 HNRNPR GPR15 TNFSF10 NUP153 HNRNPH1 SNX7 PDK1 FCGBP RBM26 DCHS2
DELE1 PAM TLR2 LCP2 PRRX1 S100B CCZ1B NEK2 CAV1 ABCA8 CHRNA6 TAAR2 PLA2R1 PARP4 MAP2K7 ANKRD11 COQ6 PDHB CPOX PLS3 PTPRF BCHE CES3 MMP7 CMA1
ADAMTS9 ITFG1 PCDHGC3 RBBP7 TYMS XPNPEP3 GGT1 PSMD12 ENY2 SPIN2A F8 FZD6 PPP2R3A MMP26 RBPMS FLCN SDHB PRPSAP1 MARCHF1 ARNT2 OXTR SIGLEC1 CHST4 IKZF2 SPN
PSG9 SRP9 ATP1B2 TMED10 GREM1 CPM GPSM3 NIPSNAP2 DSTYK GOLGA6A RNF43 PDCD10 BTBD18 MBTD1 TNR APOC1 NSUN5P1 CLPX DHFR SEMA6D MS4A4A ZFPM2 TIMP1 FNTB ESR1
RARRES1 RHOA RBM25 HPGD

Decreased expression (285):
KIF5C, PDS5B, CCDC92, NSMF, MAD1L1, GPR135, ABAT, LYPD3, GMDS, TMEM127, HAS1, CLIC3, SPOUT1, TREM1, SIDT2, MED27, NADK, ENDOG, LILRA3, NFKBIL1, AURKAIP1, ASB6, DOLPP1, THADA, KRT16,
SCNN1D, GDAP1L1, DLG4, ACVR2A, HTT, ALMS1, GALNT1, PRSS1, STOML1, PARN, PRELID3A, ESM1, MYT1L, PCYT2, RNF25, SARS2, UCP3, TRPV2, UBE2S, DDX54, FGF17, MMP17, ERCC2, DCX, LYRM1,
CCT7, NELFB, CAMKMT, KPTN, SHISAL1, APC2, ABCA11P, TOM1, CCT4, LRP3, CRISPLD2, SLC9D1, SLC38A12, ACTL6B, NUDT4, USP20, ZNF556, MVD, PRKCZ, KCNC2, PRMT1, AGPAT4, CDKN2B, PACS2, TALDO1,
PNKP, CENPO, NMRK2, TBC1D22A, BSPRY, HSPA1L, VARS1, PRR7, TBC1D13, ZNF444, DHX34, STYXL1, ZNF692, APOA2, YARS1, RUVBL2, DVL1, DSC2, ITPA, CBFA2T3, CLPB, BCL2L11, ECSIT, DAPK3, NPM3,
CDK5R2, TEX261, P3H1, WBP1L, CRLF1, PALM, DDX50, PIGB, CALY, MTG1, PEX10, PSD, PSMC3IP, COL5A1, CLGN, FGF21, TMEM151B, CARS2, NUDT18, PRDM16, PJA1, TOLLIP, UPK3A, JTB, RNF126P1,
AARSD1, TSSC4, NUDT1, FURIN, ASMT, SLITRK5, MIR124-1HG, HACL2, SCAPER, PPY, ZBTB48, TBKBP1, RRP12, FAM53B, GADD45G, THAP3, EIF2B4, MBD3, COXFA4L2, TNFRSF14, ATG101, CENPB, MTA1, NNAT, PTGES,
FKBP1B, ADCY2, IGF2-AS, NR0B2, VRK3, SCN5A, EEF1AKMT2, ZFTRAF1, ZNF668, COLGALT1, ZNF423, MGAT1, BRD9, YIF1A, BRMS1, F11R, OGFOD2, NAP1L3, FNDC8, SELENOW, NKX2-8, AHSG, R3HDM2, GPATCH3, HBQ1,
ATIC, ZFR2, CAVIN3, ADAMTS5, C1orf159, CELA2A, GMPPA, B4GALT2, PPP4R3B, SST, PLPPR3, TPD52L2, CPTP, ARF5, ASGR1, ACP2, SLC37A1, ICAM2, BST2, ZDHHC18, PITRM1, CYB5R1, NHEJ1, YIPF2, ZNF282,
SMG5, ARFGAP2, FBXW4, RNPEPL1, HDAC4, ZPR1, CDS2, CHMP6, STX11, NPAS1, EPM2A, FAAP100, NUDT3, CRIP2, USP19, CCKBR, INTS11, PTCD1, ADCY8, METTL22, ITPKA, PRMT7, CGREF1, TTLL12, BTBD2,
SYT5, MPI, MYO19, TFPT, GLUD1, KIF21B, AFP, TTR, ITGA2B, EIF4EBP1, ADCK2, MAN1B1, ZNF197, PTGES2, PPM1G, UBE2M, S100A12, NRGN, ZNF787, AFTPH, SHMT2, ZNF142, S100A5, AGPAT2, RETREG2,
GGPS1, RNF121, HIF1AN, COCH, FSCN2, PPP6R2, PLXNA2, ARF1, SAE1, SPX, MYCL, HIC2, NADSYN1, TBX2, KRTAP1-1, COX15, SLC22A17, DDN, UTS2, EEF2, THOP1, ERLIN2, MNMIP1, EHMT2, RETREG3,
LRCH4, NOC2L, ACSBG2, FXYD7, TMEM164, IKBKG, MEPCE, MAP2K2, PCDHB13, TMEM121
